Perturbed factor: Xbp1 (DataSet_11_181)
Organism: Mus musculus
Source: KnockTF
Method: differential expression after knockdown or knockout of a transcription factor or cofactor; direction is not given

Most changed genes, in the source's order (500):
Cav1, Cyp4a14, Cyp2b10, Serpina7, Mt2, Col6a1, Mt1, Sdf2l1, Hyou1, Igfbp1, Creld2, Asns, Cyp2c55, Cxcl14, Acot3, Magt1, 1810008I18Rik, Dnajb9, Cyp7a1, Cyp26b1, Tmed3, Rdh11, Erp44, Tff3, Lcn2,
Postn, Retsat, Gjb1, Saa3, Bloc1s1, Manf, Vnn1, Igf2r, Kcnk5, Sec61g, Ostc, Dgat2, 4931408D14Rik, Chid1, Hc, Hspa13, Camk1d, Tex2, Sec61b, Slc35b1, Rgs16, Col6a2, Fdps, Cyp51, Papola,
Ptprf, Dnajc3, Crybb3, Serp1, Angptl3, Dnajb11, Uggt1, Sqle, Gpr108, Erdr1x, Spcs2, Scd1, Emp2, Mlec, Serpine2, Hgsnat, Rhbdf1, Sec11c, Tram1, Pdia6, Ubxn4, Pi4k2a, Mfsd2a, Mgp, Spp1,
St3gal3, Serpina3g, Moxd1, Sec24d, Tpm2, Xbp1, Tmem98, Ddost, Pxmp2, Idi1, Rpn1, Txndc5, Rnf130, Gck, Slc33a1, Edem2, Nsdhl, Stt3a, Trip6, Icam1, Adcy6, Tmem208, Apon, Nlrp12, Tspan4,
Sec61a1, Ddah1, Pm20d1, H2-Eb1, Snd1, Anpep, Klf1, Dclre1a, P4hb, Tcirg1, Slc25a30, Eeig1, S100a9, Sdr9c7, Tnfrsf1b, Slc41a2, Cnpy3, Mmp15, Dpp7, Col3a1, H2-Aa, Dnase2b, Acsm2, Adamtsl2, Ikbke,
H2-Q7, Top1mt, Tsc22d1, Isyna1, Ttc23, Cyp4a31, Ppp1r15b, Pllp, Dhcr7, Cdkn1a, Gm2a, Adora1, Pla1a, Sbk1, Tex264, Nme6, Gale, Spcs3, Cks1b, Ppil4, Ppp1r13b, Malat1, A1cf, Klf2, Rpgrip1,
Acot2, Lum, Palmd, Ssr4, Bcl6, Hamp2, Arid5b, Prr16, Arhgap5, Ttc13, Ugt2b38, Klhl17, Coq6, Dmxl2, Dusp1, Pfkfb1, Afm, Slc22a7, Fads1, Hsd17b7, Sh3bgrl3, Ly6a, Lamp1, Fads2, Eif2b3,
Meg3, Klhl25, Bet1, Wfdc2, G6pc1, Ly6d, Ptpn1, Cxcl9, Cd74, Hdac5, Fhit, Samd9l, Edem1, Psmb10, Reep5, Arl4d, Lrp6, Ppl, Plin4, Nsmce2, Sidt2, Rdh16, Furin, Wipf3, Stmn1,
Pcolce, Sucnr1, Chd3, Dusp6, Ddhd2, 1700018L02Rik, Spg7, Syvn1, Gmppb, Alpl, H2-Ab1, Ndufa9, Xylb, Mgat2, Papss1, Cyp1a2, Eif4e3, Fyco1, Elovl3, Gpd2, Hmgcs1, Btbd1, Clec2h, Rarres1, Serping1,
Efemp1, Vbp1, Pdcl, Rgl2, Sc5d, Proc, Pparg, Cyp17a1, Foxq1, Nr1h4, Wee1, Tmem86a, Lad1, Rhou, Cyba, Uso1, Cyp2c38, Pdxk, Nr5a2, Il10rb, Slc22a3, Itih4, Wdr46, Rpn2, Egln3,
Ppp4r1, Tmed7, Slc4a2, Appl2, Tmprss6, Polg2, Rbm42, Clec7a, Parp14, Oasl1, Myo18a, Dbt, Acss2, Tfrc, Tpk1, Gdap10, Pigp, Ifi27l2a, Pcsk4, Nr4a1, Lonp1, Lhpp, Nampt, Stard8, Morn2,
Tgfbi, Adam9, Tfpi2, Tax1bp3, Lman2, Crip1, Mocs1, St3gal5, Wdfy3, Lgals3, Pitrm1, Foxa1, Col27a1, Nkiras2, Azgp1, Tsku, Hdac11, Ssr2, Serpina6, Tmsb10, Ppp1r14a, Laptm4b, Zdhhc4, Pmvk, Dlc1,
Znfx1, Cyp2c68, Nans, Arcn1, Ctcf, Lrp1, Insig2, Tmem150a, Atp13a2, Fastk, Ca2, Slc26a1, Serhl, Ppp1r3b, Tlcd2, Cdk5rap3, Get4, Gkap1, Ilk, Akr1b1, Dclk3, Stmp1, Rgl3, Flii, G0s2,
Prmt5, Zfp395, Rnf123, Tgm2, Tdrd7, Susd4, Ccl5, Glrx, Cd52, Osgin1, Egr1, Atg2a, Tcea3, Tsen2, Cisd3, Kcp, Slc6a9, Hspa5, Rras, Tmbim1, Zranb1, Tubg1, Rmnd5b, Hycc2, Plekhg6,
Pdia3, Elovl6, Rnf152, Plec, Nmi, Pdilt, Rhog, Slc25a28, Cyp2r1, Gss, Pttg1, Orm2, Ugt2b37, Lyrm4, Slc43a3, Hdac6, Acad10, Atrnl1, Lipg, Col18a1, Lyve1, Igtp, Abcg5, Lmna, Sil1,
Ssr3, Lysmd3, Fitm2, Sult1c2, Lgals4, Timm44, Surf4, Ptp4a3, Pth1r, Kdm5a, Cygb, Arrdc2, Ankrd16, Nagk, Tmed9, Cish, Onecut1, Srp9, Sulf2, Trabd, Elovl5, Ncdn, Syt1, Chmp6, Eif1a,
Trim25, Rbl2, Ncor2, Olfml3, Kank2, Cenpv, Oaf, Slc1a2, Polr2b, Thap7, Cebpd, Trim11, D630039A03Rik, Slc25a17, Cyb5b, Ncoa1, Sec63, Tmem18, Zfp385a, Mmp19, Krtcap2, Hip1r, Csrp2, Mup10, Cib3,
Homer2, Rab4a, Vwf, Psmb8, Cpsf1, Ildr2, Gps2, Sntb1, Stard4, Ccdc157, Klf9, Cd68, Tsr1, Tysnd1, Cobl, Gstt3, Pcmtd2, Insig1, Rcan1, Utp20, Gsta2, Osbp, Ccnd1, Bid, Hck,
Cbr1, Adck5, Ipo4, Atm, Coq7, Lss, Coro1a, Col1a2, Chac1, Sgk2, Tbc1d24, Aprt, Gbe1, Ifit3, Slc25a25, Thoc5, Prkcd, Slc35d1, Slc2a1, Creb3l2, Btbd2, Tpp1, Actn1, Mn1, Il1r1,
Htatip2, Psmb9, Rfx5, Rab30, Cyb5r1, Cd81, Gramd1c, Wdr6, Nfe2l2, Tyrobp, Ppcs, Col6a3, Cuedc2, Stx2, Fem1b, Tesk1, Naf1, Shb, Vnn3, Ercc3, Mia3, Ctps2, Slc48a1, Ptges2, Ctdsp2
